Organism: Homo sapiens
Source: Harmonizome dataset LINCS L1000 CMAP Chemical Perturbation Consensus Signatures
Set type: small molecule perturbation
Association: gene-small molecule associations by differential expression of gene following small molecule perturbation
Measurement: gene expression by L1000 assay

Increased expression (7):
- EGR1 (early growth response 1)
- GADD45B (growth arrest and DNA damage inducible beta)
- FOS (Fos proto-oncogene, AP-1 transcription factor subunit)
- TIPARP (TCDD inducible poly(ADP-ribose) polymerase)
- ZMYM5 (zinc finger MYM-type containing 5)
- NUP58 (nucleoporin 58)
- TSC22D2 (TSC22 domain family member 2)

Decreased expression (2):
HSPA8, CBR3

Gene set: proscillaridin
